CPC002 HCC515 6H-api-2-10.0
Homo sapiens, Enrichr library LINCS L1000 Chem Pert

Set type: genes differentially expressed after treatment with a drug or compound
Resource: https://clue.io/

Up-regulated or higher (59):
CYP2A7, FKBP4, PFKL, KDM3A, ADAMTS2, ZC3H7B, BCAN, CSN3, ARPC4, OXA1L, EIF1AX, CHI3L1, CALML4, C6orf62, HEATR1, ATXN7L1, GCAT, APBB2, PPP1R17, AMACR, CYB561, DPP4, NXT1, GFPT1, CD2BP2,
COPZ2, PTPRK, HLA-C, AP3S2, CCDC40, DIAPH1, PTK2B, GNAS, CENPM, BHLHE40, FBXO9, STUB1, CPS1-IT1, APRT, HES1, CPSF6, GINS3, BABAM2, DIP2C, TLCD3A, ART1, CLDN11, BGN, HAND2, IFNA2,
DSCR4, BMP2K, MELK, CDH1, OPLAH, ARID3B, CALM1, EDNRB, EED

Down-regulated or lower (80):
APOE, ATP2A3, NR4A3, FOXM1, PTPN21, GTF3C1, ANKRA2, INF2, NUDT2, INPP5B, MLEC, AHR, RREB1, ACTG1, ARHGAP19, RBMS1, NOS2, PRDM16, BTD, PROM1, DTX2, MMP11, ACAA2, SYNRG, COPZ1,
GCLC, GJD2, HUNK, NPAS2, CNKSR1, HIC2, TCP11L1, PPWD1, KCNJ5, AKT2, NPEPL1, MMP1, KCNQ2, REEP4, YME1L1, LDLRAP1, CEND1, WASHC3, IFNW1, KRIT1, GMNN, AGTR2, PIH1D1, ALG12, CYP1A2,
RPA1, KIF18B, ATP6V0A1, KIF1C, PRAF2, HUS1, XK, LAMC3, TIPARP, NPDC1, BTBD7, GOLGB1, RPAIN, ANXA2P2, IL22RA1, ATF7IP, NR3C2, YRDC, ADAM17, ZNF148, PPP2R5A, ATXN2L, ITIH4, IGHM, NFKBIB,
CCL17, LAMB4, ZNF821, ITGA4, CCR1
